Organism: Homo sapiens
Source: Enrichr library LINCS L1000 Chem Pert Consensus Sigs
Set type: genes differentially expressed after treatment with a drug or compound
Resource: https://maayanlab.cloud/sigcom-lincs/#/Download

Up-regulated or higher (248):
ADAMTS5, ADCY3, ADGRE5, ADH5, ADIRF, ADO, AKR1B1, AKR1C3, ANPEP, AOC1, ARNT2, ASS1, AXL, BACE2, BASP1, BEX4, BIRC3, BPHL, BZW1, CBR3, CCDC85B, CCL18, CCL20, CCNF, CD44,
CD9, CDC42EP4, CEACAM5, CEMIP, CHI3L2, CHMP6, CHN1, CHPT1, CHST15, CLDN10, CLIP3, COCH, COL15A1, COL1A2, COL4A5, COL6A2, COL6A3, COX7A1, CP, CPS1, CRISP3, CST4, CSTA, CSTF2T, CTSK,
CXCL12, CXCL13, DAAM2, DAB2, DEPTOR, DIXDC1, DKK1, DMBT1, DNAJB6, DSP, DUSP2, DZIP1, EGR2, EMX2, ENPP2, ERBB2, FAM171A1, FBN2, FEZ1, FGF2, FKBP1A, FSCN1, FSD1, FXYD3, FZD10,
FZD2, GABARAPL1, GABRE, GAS6, GLS, GNLY, GPI, GPX4, GRAMD2B, GREM1, HACD1, HEBP1, HLA-DQB2, HNMT, HSD11B2, HSPA12A, HSPA1A, HSPA8, ID1, ID3, IFITM1, IFITM2, IFNG, IGFBP4, IGHMBP2,
IL1RN, IL2RG, IL7R, ILF2, IMPA2, ITGB4, KCNK1, KCNN4, KRT13, KRT14, KRT17, KRT5, KRT6A, KRT7, LAMA4, LAMP3, LAP3, LAPTM4B, LDHB, LDLRAD4, LPAR1, LPAR2, LRP12, LTBP1, LTF,
LYPD3, MAP4K4, MARCKS, MMP12, MNAT1, MUC5B, MYBL1, MYBPC1, MYCL, NBAS, NCK1, NCOA3, NDN, NECTIN3, NFE2L3, NMU, NPAS2, NPIPB3, NR2F1, NTRK2, NTS, NUDCD3, OAT, OLFM1, P4HA1,
PAEP, PAPSS2, PDE4A, PDGFC, PDGFRB, PERP, PGAM1, PHB2, PI3, PID1, PIP4K2A, PLAGL1, PLCL1, PLPP3, PLPPR1, PMP22, POPDC3, PPP3CB, PRAME, PRKCA, PRR16, PRSS21, PTGDS, PTGER2, PTGES,
PTX3, PWWP3A, RAB11FIP2, RANBP2, RBMS1, RELB, RFNG, RHOBTB1, ROBO1, RUNX3, S100A14, S100A2, S100A7, SCN3A, SDC4, SEC24A, SEMA3C, SERTAD2, SFN, SH3BP4, SIRT1, SIX1, SLC22A4, SLC30A1, SLPI,
SMAD7, SMCHD1, SNCAIP, SOCS5, SOD2, SOX11, SOX9, SPRR1B, STATH, SULF1, TACSTD2, TAPBP, TCIM, THY1, TIMP3, TLE1, TMC5, TMEM45A, TNFAIP2, TNFRSF11B, TNFRSF21, TNFSF10, TOMM20, TOX3, TRAPPC3,
TRH, TRIM29, TSEN2, TSPAN4, TSPAN8, TTC28, TUBA1A, UBE2E3, UQCRC2, UQCRFS1, VCAM1, VEGFC, VGLL3, VPS28, WASHC4, WNT5A, YTHDF1, ZBTB18, ZDHHC6, ZEB1, ZNF264, ZNF423, ZNF586

Down-regulated or lower (247):
ABCB1, ABCC5, ABHD2, ABHD6, ACAA1, ACKR3, ACSL1, ADA, ADAM10, ADGRF5, ADGRG6, AGPAT5, AGPS, AK4, ALCAM, ALDH1A1, AMDHD2, ANXA2, AP1G2, APBB2, APOBEC3B, APOH, AQP1, ARAP2, ARG2,
ARHGAP29, ARHGDIB, ARHGEF3, ARPC2, ASPN, ATP10D, ATP13A2, ATP5F1E, ATP6V0E2, ATP6V1D, BCAT1, BLNK, BTG2, CALCA, CAP2, CAPN2, CASP7, CAV2, CCL2, CD320, CD36, CD93, CDH3, CDK1, CDS1,
CFI, CHI3L1, CHN2, CILP, CNOT4, COBL, COBLL1, COL2A1, COMMD8, CPE, CRABP2, CTSG, CTSH, CXCL14, CXCR4, CYBA, CYP1A1, DAAM1, DENND2D, DHDDS, DMTF1, DYNLRB1, ECM1, EEF1A2, EFR3A,
ENOPH1, ENOSF1, ERAP2, EREG, F2RL1, FABP4, FABP5, FAM111A, FASTKD5, FKBP5, FTH1, G0S2, G3BP1, GAMT, GAS7, GBE1, GDF15, GNAI1, GPC3, GPNMB, GPR37, GPX3, GRAMD1B, GRB14, GSAP,
GSTA1, HBB, HEBP2, HERPUD1, HEXB, HMGA2, HOPX, HOXB2, HS3ST1, IFI27, IFI30, IGF2BP3, IGFBP2, IGFBP5, IL18, INSR, ISG15, KCTD12, KLHDC10, KRT18, KRT8, LACTB2, LAMB1, LAT2, LBH,
LEF1, LMO3, LPXN, LRRC17, LSM5, MAB21L2, MAFB, MAOA, MAP7, MBP, ME1, MFSD1, MGP, MICALL1, MRPL57, MSX1, MT1E, MT1F, MT1H, MT1X, MTCL1, MXRA5, MYH10, MYO1B, MZT2A,
NBEAL2, NDUFA7, NDUFB2, NDUFC1, NEDD9, NEFM, NFATC3, NKX2-2, NRCAM, NRXN3, NUP58, OSBPL10, PAWR, PCSK1, PCSK1N, PECR, PIK3C2B, PKIG, PLA2G2A, PLXNA2, PNMA2, PROM1, PSMB10, PTPRN2, PTS,
RAB20, RAB25, RAB2A, RAB4A, RABEP2, RAC2, RAPGEF5, RASA1, RBM47, RBP1, RBX1, RCAN1, RETREG1, RGL1, RGS5, RNASE6, RNF128, RNF6, RPS4Y1, RRAGD, RUNX1, S100A11, S100A12, SCG2, SCG5,
SCUBE2, SELENOP, SELL, SERPINA3, SERPINB1, SERPINB2, SFRP4, SFTPA2, SFTPC, SH3YL1, SHTN1, SLBP, SLC37A4, SMYD2, SPARCL1, SPINK1, SPINK2, SPON2, SRPX, SRPX2, STEAP1, SUCLG2, SWAP70, SYBU, TAOK3,
TCTN1, TECR, TENT5A, TIMM22, TLR4, TM4SF1, TNIK, TPD52, TRIM9, TSPAN13, TTC39A, TTR, TXNIP, UCP2, VAMP8, VAT1, VSNL1, VTCN1, VWF, WIF1, ZC3HAV1, ZMYND8

Gene list: LIVF001-029
